Organism: Homo sapiens
Source: Enrichr library LINCS L1000 Chem Pert
Set type: genes differentially expressed after treatment with a drug or compound
Resource: https://clue.io/

Up-regulated or higher (28):
- TNFSF10 (TNF superfamily member 10)
- TSC22D3 (TSC22 domain family member 3)
- TMEM135 (transmembrane protein 135)
- CAPN1 (calpain 1)
- ARMCX1 (armadillo repeat containing X-linked 1)
- SLC25A5 (solute carrier family 25 member 5)
- RBKS (ribokinase)
- H1-2 (H1.2 linker histone, cluster member)
- DAPK1 (death associated protein kinase 1)
- TKT (transketolase)
- ID3 (inhibitor of DNA binding 3)
- RTN2 (reticulon 2)
- SLC25A13 (solute carrier family 25 member 13)
- LTF (lactotransferrin)
- PROM1 (prominin 1)
- HSPB8 (heat shock protein family B (small) member 8)
- UCP2 (uncoupling protein 2)
- VDAC1 (voltage dependent anion channel 1)
- GOLGA8H (golgin A8 family member H)
- TARBP1 (tRNA guanosine 2 -O-methyltransferase TARBP1)
- AKR1C1 (aldo-keto reductase family 1 member C1)
- ACTA2 (actin alpha 2, smooth muscle)
- EDNRB (endothelin receptor type B)
- SULT1C2 (sulfotransferase family 1C member 2)
- PDZK1 (PDZ domain containing 1)
- ENPP2 (ectonucleotide pyrophosphatase/phosphodiesterase 2)
- OXA1L (OXA1L mitochondrial inner membrane insertase)
- PIR (pirin)

Down-regulated or lower (36):
STEAP1, IGFBP3, UPP1, TMEM158, MARCKS, SOX9, PSMF1, H2BC8, PLAUR, PRSS21, PLAU, VCAN, AREG, MAP1B, MAP7, RHOC, DUSP6, PTX3, DUSP5, CXCL8, ITGB1BP1, IER3, CTSB, CEACAM6, BID,
MICAL2, DPYSL3, NMI, COCH, PHLDA1, DCBLD2, MTA1, EIF5A, TUBB2A, CD9, FOSL1

Gene set: LJP009 HCC515 24H-CG-930-10
